CPC006 HCC515 24H-sid 26681509-88.8
Homo sapiens, Enrichr library LINCS L1000 Chem Pert

Set type: genes differentially expressed after treatment with a drug or compound
Resource: https://clue.io/

Up-regulated or higher (13):
PMAIP1, CLN3, ACAN, ADRA1A, PMM2, PROS1, KCND3, AMDHD2, PTK2B, FPGS, KAZALD1, SPIDR, INVS

Down-regulated or lower (7):
CDKN2D, AURKA, ALDH6A1, PTPN1, ABHD5, DAXX, AKT1
